Organism: Homo sapiens
Source: Harmonizome dataset LINCS L1000 CMAP Signatures of Differentially Expressed Genes for Small Molecules
Set type: small molecule perturbation
Association: gene-small molecule associations by differential expression of gene following small molecule perturbation
Measurement: gene expression by L1000 assay

Increased expression (91):
- 1060P11.3
- ANXA1 (annexin A1)
- ARHGEF2 (Rho/Rac guanine nucleotide exchange factor 2)
- ARL4C (ARF like GTPase 4C)
- ASNS (asparagine synthetase (glutamine-hydrolyzing))
- ATF3 (activating transcription factor 3)
- ATF4 (activating transcription factor 4)
- BCAT1 (branched chain amino acid transaminase 1)
- BTG2 (BTG anti-proliferation factor 2)
- C6orf62 (chromosome 6 open reading frame 62)
- CARS1 (cysteinyl-tRNA synthetase 1)
- CD14 (CD14 molecule)
- CD163 (CD163 molecule)
- CEBPB (CCAAT enhancer binding protein beta)
- CFI (complement factor I)
- CHI3L1 (chitinase 3 like 1)
- CSRP1 (cysteine and glycine rich protein 1)
- DAZAP2 (DAZ associated protein 2)
- DDIT3 (DNA damage inducible transcript 3)
- DDIT4 (DNA damage inducible transcript 4)
- DLC1 (DLC1 Rho GTPase activating protein)
- DNAJC12 (DnaJ heat shock protein family (Hsp40) member C12)
- EGR1 (early growth response 1)
- EIF4EBP1 (eukaryotic translation initiation factor 4E binding protein 1)
- EIF5A (eukaryotic translation initiation factor 5A)
- ELL2 (elongation factor for RNA polymerase II 2)
- ESR1 (estrogen receptor 1)
- F13A1 (coagulation factor XIII A chain)
- FOSL1 (FOS like 1, AP-1 transcription factor subunit)
- FOXG1 (forkhead box G1)
- FTH1 (ferritin heavy chain 1)
- GADD45A (growth arrest and DNA damage inducible alpha)
- GARS1 (glycyl-tRNA synthetase 1)
- GDF15 (growth differentiation factor 15)
- GFPT1 (glutamine--fructose-6-phosphate transaminase 1)
- H1-0 (H1.0 linker histone)
- HERPUD1 (homocysteine inducible ER protein with ubiquitin like domain 1)
- HMOX1 (heme oxygenase 1)
- HP (haptoglobin)
- IARS1 (isoleucyl-tRNA synthetase 1)
- IFRD1 (interferon related developmental regulator 1)
- KRT14 (keratin 14)
- LCN2 (lipocalin 2)
- LGALS8 (galectin 8)
- LPL (lipoprotein lipase)
- LTF (lactotransferrin)
- MAFF (MAF bZIP transcription factor F)
- MAPKAPK5 (MAPK activated protein kinase 5)
- MED1 (mediator complex subunit 1)
- MMP9 (matrix metallopeptidase 9)
- MTHFD2 (methylenetetrahydrofolate dehydrogenase (NADP+ dependent) 2, methenyltetrahydrofolate cyclohydrolase)
- MYC (MYC proto-oncogene, bHLH transcription factor)
- NIBAN1 (niban apoptosis regulator 1)
- NME1 (NME/NM23 nucleoside diphosphate kinase 1)
- NRIP1 (nuclear receptor interacting protein 1)
- OGT (O-linked N-acetylglucosamine (GlcNAc) transferase)
- PHGDH (phosphoglycerate dehydrogenase)
- PKM (pyruvate kinase M1/2)
- PLEKHB2 (pleckstrin homology domain containing B2)
- PLPBP (pyridoxal phosphate binding protein)
- PLS3 (plastin 3)
- PMAIP1 (phorbol-12-myristate-13-acetate-induced protein 1)
- PSAT1 (phosphoserine aminotransferase 1)
- PSD3 (pleckstrin and Sec7 domain containing 3)
- PYCR1 (pyrroline-5-carboxylate reductase 1)
- RBPMS (RNA binding protein, mRNA processing factor)
- RSL1D1 (ribosomal L1 domain containing 1)
- S100A12 (S100 calcium binding protein A12)
- S100A2 (S100 calcium binding protein A2)
- S100A9 (S100 calcium binding protein A9)
- SARS1 (seryl-tRNA synthetase 1)
- SERPINA1 (serpin family A member 1)
- SERPINB1 (serpin family B member 1)
- SLC1A4 (solute carrier family 1 member 4)
- SLC7A1 (solute carrier family 7 member 1)
- SLC7A11 (solute carrier family 7 member 11)
- SLC7A5 (solute carrier family 7 member 5)
- SPP1 (secreted phosphoprotein 1)
- SPTAN1 (spectrin alpha, non-erythrocytic 1)
- SQSTM1 (sequestosome 1)
- STC2 (stanniocalcin 2)
- TARS1 (threonyl-tRNA synthetase 1)
- TCEA1 (transcription elongation factor A1)
- TRIB3 (tribbles pseudokinase 3)
- TSC22D3 (TSC22 domain family member 3)
- TXNRD1 (thioredoxin reductase 1)
- UFM1 (ubiquitin fold modifier 1)
- VEGFA (vascular endothelial growth factor A)
- VSIG4 (V-set and immunoglobulin domain containing 4)
- XBP1 (X-box binding protein 1)
- YARS1 (tyrosyl-tRNA synthetase 1)

Decreased expression (56):
PLAC8 SPINT2 CTSV TRIB2 BST2 KRT7 MSH6 TIMP3 MAF CHEK2 RPS6KA1 NT5DC2 MAN2B1 INAVA SMCO4 CCL5 ASRGL1 FRZB SFRP1 SQLE FBLN1 LTBP3 ASF1B RPS4Y1 MSLN
SLC3A1 RPA2 ICAM1 ALDH9A1 CHST2 SDF4 ALDH1A1 ICMT FADS1 SIDT2 COL4A2 LMNB1 LIG1 RARRES1 CD36 TNFAIP8 ITGB5 METRN ANPEP LAMP1 TIMELESS GSTA1 FEN1 EBP TMEM97
COL4A1 PDIA3 RFC5 IMPA2 PHYH CDKN1C

Gene list: BRD-K48970916_-666_NPC_24.0_h_10.0_um
